Organism: Mus musculus
Source: Enrichr library RNAseq Automatic GEO Signatures Mouse
Set type: genes differentially expressed between conditions of a GEO RNA-seq study

Up-regulated or higher (250):
Acadl, Adamts9, Adamtsl4, Aen, Agpat4, Akr1b8, Akt1, Akt3, Anxa1, Anxa7, Apobec3, Arhgef10l, Arrdc3, Arsi, Asns, Atf5, Atp10b, Atp8a1, B3galt5, Blnk, Bmpr2, Bst2, C3, Card14, Ccl2,
Cd14, Cd38, Cdyl, Cebpd, Celsr3, Cemip, Chst15, Chst4, Cilk1, Clca3a2, Clu, Ccr4, Cp, Cpne8, Cyp4a29, Daglb, Ddit4, Dhrs9, Dhx58, Dtx3l, Duox2, Duoxa2, Dusp6, Ecscr, Ehd4,
Lbp, Eif2ak2, Epas1, Exoc6b, F830016B08Rik, Fam43a, Fbxo32, Fga, Fgb, Fgfr4, Flot2, Fndc3b, Fut2, Gadd45g, Gbp10, Gbp3, Gbp4, Gbp7, Gbp9, Gclc, Gcnt3, Glo1, Gm11545, Gm12185, Gm12250,
Gm14288, Gm15280, Gm15313, Gm5431, Gm9458, Gmppb, Gprc5b, Gpx2, H2-T24, H6pd, Herc6, Hif1a, Hk2, Hoga1, Hsh2d, Hspb1, Ifi203, Ifi206, Ifi208, Ifi209, Ifi213, Ifi44, Ifi47, Ifit1, Ifit1bl1,
Ifit2, Ifit3, Ifit3b, Ifitm3, Ifnar2, Igtp, Iigp1, Il15ra, Il22, Il33, Il4ra, Inf2, Irgm1, Isg15, Itgav, Jade2, Jpt2, Kansl1l, Kazn, Kcnh1, Kcnk1, Lamc2, Lcn2, Lrg1, Lrp8,
Lrrc66, Ly6a, Ly6c1, Ly6e, Lynx1, Marcksl1, Mfsd2a, Mlkl, Mmp13, Mrc1, Mrto4, Ms4a4b, Mst1r, Mthfd1l, Mx2, Myot, Ncald, Nle1, Nox1, Cnp, Nsf, Oas1a, Oas1b, Oas1g, Oas2,
Oas3, Oasl2, Or2v1, Osmr, Pak6, Pgs1, Phf11d, Phox2a, Pim3, Pla2g5, Plcd3, Plce1, Plekhm1, Plod3, Pmaip1, Pmepa1, Pnpt1, Prpf4, Prr5l, Prrg4, Prss27, Ptk2b, Ptpn1, Pxdc1, Rasd1,
Rbm3, Rdh10, Ret, Ripk3, Rnase1, Rnasel, Rnd1, Rnf213, RP24-560O24.2, Rrp15, Rsad2, Rtp4, Runx1, S100a11, Samhd1, Sass6, Sema6b, Sema6d, Sema7a, Serpina10, Serpina3f, Serpina3g, Serpina3n, Serpine1, Sgpp1,
Sh3bp4, Sh3tc1, Sir2l1, Slc25a28, Slc39a10, Slc9a3, Slco3a1, Slfn2, Slfn5, Slfn8, Smad4, Smagp, Smim45, Snx10, Socs1, Socs3, Sp100, Spsb1, Srd5a2, St6galnac4, Sting1, Tars1, Tchh, Tgm1, Tgm2,
Tgtp1, Tgtp2, Tie1, Tifa, Timp1, Tirap, Tm4sf20, Tmem92, Tnf, Tnfrsf1b, Tnfsf10, Traf6, Trex1, Trim30a, Trim30b, Ttc39b, Usp18, Vmn1r-ps128, Wars1, Wtip, Xaf1, Yars1, Zbtb16, Zdhhc13, Zdhhc17

Down-regulated or lower (250):
Prss23, Fgf11, Tcea3, Sectm1b, Gpd1l, Pcnx1, Trip4, Rorc, Abcg5, Arhgef19, Arrb1, Dennd5b, Ank, Plekhg6, Sesn1, Slc25a15, Atp6v0e2, Themis3, Pck1, Tigd3, Bag4, Angptl4, Hr, Clic5, Ttyh3,
Hexim1, Rnf152, Hes2, Adamtsl5, Snrk, Vsig10, Btnl1, Mnmip1, Decr2, Cracd, Mkrn1, H2bc6, Phospho1, Ctns, Efhd1, Clcn5, Ihh, Inpp4a, Zfp768, Lpar1, Frmd8, Tns2, Aspa, Kif27, Npc1,
Ttc38, Reep6, Aqp3, Thra, Gsdme, Miga2, Celf5, Dab1, Acsf2, Maf, Kcnf1, Grin2a, Nt5e, Fosb, Naip5, Atp6v0a2, Abcg8, Krabd3, Cmtm4, Lrat, Tbcel, Akr1c14, Cachd1, Zyg11b, Ugdh,
Slc46a3, Evpl, Tspan5, H2-T11-ps, Ehhadh, Pdzk1, Pm20d1, Chrm4, Cyp2c55, Entpd5, Ddhd2, Tmem43, Tiam2, St3gal1, Pstpip2, Tmem25, Cyb5b, Gna11, Appl2, Slc17a4, Shpk, Acp6, Podn, Bmp8a, Arhgap18,
H2bc4, Sesn3, Dglucy, Acox3, Rab11fip3, Gstt3, Dusp18, Vamp5, Adck5, Ctdspl, Siae, Inpp5j, Hagh, Rnd2, Lrrc19, Ank3, Rfng, Arg2, Slc25a51, Ttc39c, Slc10a5, Marchf6, Nipal3, Sbk1, Castor2,
Gprin1, Slc6a20a, Cobl, Ocln, Optn, Ugt2b36, Zfyve9, Rnf208, Rasgef1b, Dmrt3, H2-T3, Exoc3l4, Tppp3, Acad11, Ky, Tnfrsf11a, Ero1b, Tmt1b, Tmt1a, H2-T7, Cndp1, Sox6, Ddc, Tubal3, Slc5a4a,
Stxbp5, Ppp2r5d, Trp53i13, Slc22a4, Nfe2l2, Tppp, Nbeal1, Osbpl6, Tmem144, Pik3r2, Mylk, Sec14l2, Cmbl, Cyp2s1, Ppfia3, Rps6ka5, Aamdc, Gm9797, Zfp467, Slc5a6, Ttyh2, Xpr1, Xylt2, Reps2, Dnajb4,
Faah, Stradb, Ly75, Prmt2, Def8, Hepacam2, Papss1, Pde5a, Sema3b, Dgka, Scd2, Pttg1ip, Slc25a37, Fbxo25, Pdk2, Flvcr1, Tram2, Grtp1, Rbl2, Bcas1, Hspa1b, H1f2, Prlr, Gmip, Vps33b,
Palm, Agap1, Rai14, Fmo5, Pou2af2, Prr15, Aoc1, Igsf9, Samd8, Nacc2, Srr, Stk10, Acss1, Hectd3, Slc35e2, Cyp4f16, Crat, Unc5b, Kcnj13, Rnf167, Svip, Sfxn1, Plcg2, Apol7a, Acer1,
Akr1c19, Slc18b1, Snx25, Deaf1, RP23-325D10.3, H2az2, Gask1b, Gnpda1, Mtmr4, Limd1, Smpd2, Proz, Glipr2, Abat, Zfp1009, Pdp2, Hdac5, Ugt2b34, 9130230L23Rik, Vav2, Sacm1l, Ralgps1, Cdc14a, Tsc22d1, Cdc42ep2

Gene set: Lipopolysaccharide Induced Inflammatory Epithelial GSE139903 1
Study: GSE139903
